# CRCGN008_HEPG2_24H:L01

Organism: Homo sapiens
Source: Harmonizome dataset Carcinogenome Chemical Perturbation Carcinogenicity Signatures
Set type: small molecule perturbation
Association: gene-small molecule perturbation associations by differential expression of gene following small molecule perturbation
Measurement: gene expression by L1000 assay

methyl methacrylate 39.0 um perturbation at 24 h in HEPG2 (Carcinogenome)

Increased expression (27):
CYCS, ADRB2, PPARG, HERC6, KCNK1, NUDT9, STXBP1, GPER1, MAP7, EGF, VGLL4, GPATCH8, SSBP2, PGAM4, WASF3, TASOR, S100A7, TBP, SPDL1, SPG11, NOC3L, CLCA2, TLR4, GRWD1, ELP5,
CDK8, FOS

Decreased expression (26):
PCNA OXA1L ZNF586 ALDH1A1 CDC20 IARS2 VAT1 YTHDF1 DCK PECR CCNB1 PRPF4 HSPA8 TXNDC9 DDIT4 FGF16 ART4 LSM5 GNG10 KLHL25 STAB2 HS3ST2 H1-3 RBM34 RASAL1
GNRH2
